ODC1
Homo sapiens, CM4AI KOLF21J CRISPRi Gene Perturbation Atlas, Harmonizome

Up-regulated genes (233):
PSKH2, LY6G5C, PLEC, TIMD4, SCGB3A1, OR51I2, NUTM2F, PGR, TENT2, SKAP1, SCNN1G, NKX2-5, DOK7, POLI, NHLRC1, SULT1B1, DHH, C1orf232, PTGS1, ADRB3, TNFRSF19, PSG8, CSTA, MAGEA3, FAM228A,
UGT2B15, POU2F1, FOLR1, BDKRB1, GATA1, GALNT6, C1orf105, CFAP99, SERINC4, IFNGR1, ADGRF5, GALNT10, PPP3CA, MORC1, AGER, UNC119B, GAGE10, ANOS1, MPL, C1QTNF8, NRXN1, CLIP3, NR4A1, TFAP4, DHRS9,
PTGDR, GTPBP2, TBC1D10C, APOF, ANKRD1, TFB2M, BATF2, GKAP1, PPP2R5E, SPMIP11, CEP295NL, CLEC20A, IFNE, MOS, NUDT6, ANKRD22, NUTM2B, NTF3, C8orf90, CD69, DRC1, SPDYE9, IMMT, RNF222, ATXN7L1,
PRR35, FAM9B, CDSN, PHLDB2, TNKS, PTGS2, CAPN15, TACR2, PAX2, E2F8, RTN4RL1, KLK9, CFAP107, KMT2A, SRL, NTRK1, DPYSL3, AIPL1, TCHH, NRF1, C8orf74, EBLN1, TTLL2, PRPH, ARG1,
LOC122539214, ACER1, SPATA4, RHEX, MCHR2, CAMP, ICAM2, GRAP, WFDC1, KLHDC7B, C2CD2L, MT3, HSPB9, TNFSF8, CLNK, ANKRD18B, TMEM40, PEAR1, PVR, SMYD1, USP50, FXYD4, KLHL41, SLC6A2, LRRC24,
CARD9, MPP1, WDR17, POMT1, BIRC7, AOPEP, PARP15, DMRT1, PI16, SYN2, ACVRL1, TLR6, GH2, PTCHD3, ARMCX5-GPRASP2, WNT8B, PLPP4, C22orf42, NOTCH2NLB, NUDT14, SLC25A52, EPHX2, H4C12, NOTUM, TCIM,
GBP6, ZC2HC1B, TMEM88, VSIG10, DCT, ROPN1B, SERPINB8, SI, APOL5, MNX1, CYP2A6, APOL3, PCDHGA3, NNMT, SAXO6, IRF5, H2BC1, HP1BP3, C13orf46, ZMYND10, TMPRSS6, GH1, CEP76, BTC, FGD4,
FATE1, ITIH2, SCNN1B, PLIN1, SMIM22, TMC3, MAPK8IP2, SCRT2, RGL4, KCNA2, S100A14, NUGGC, BICDL1, RASAL3, CDHR4, KLF1, PSCA, CIMAP1D, CD300E, PRB4, ZNF436, GMCL2, PNPLA1, AMBP, PAX6,
NUCB2, C4orf51, GCGR, KCNK15, ELOVL3, RALGAPA1, ISL2, DDN, CNTFR, MAG, WFDC10A, COBL, SCUBE3, ADAMTSL2, RGL3, OR12D2, SPMAP1, OR52E4, TNPO2, AKR7A3, POLA1, SOX10, SGMS1, EPPK1, THEM5,
CDK20, DNAJC16, SYT15, UTS2B, P2RY2, RALYL, TNFRSF13B, NR2F2
